# Terbinafine-2000 mg/kg in CMC-Rat-Liver-5d

Organism: Rattus norvegicus
Source: Enrichr library DrugMatrix
Set type: genes differentially expressed in rat or human cells and tissues after a compound
Resource: https://ntp.niehs.nih.gov/drugmatrix/

Up-regulated or higher (295):
Rbis, Sult2a1, Ndufb8, Aox1, Acbd6, Cmbl, Wbp2, Hadhb, Cyp1a2, Me1, Jade1, Mrpl32, Lamtor1, Uqcrc2, Atp5mc1, Psma2, Fads1, Acadm, Adh1c, Bsg, Erlin1, Ddc, Akr1d1, Mdh2, Icam1,
G0s2, Akr1c14, Sod1, Gnpnat1, Atp5f1d, Echdc2, Mgst1, Dnajc3, Dhrs1, Exosc5, Acsm2, Tm4sf4, Tubb4b, Sds, Prodh1, Rpl6, Slc27a2, Abcc3, Acat1, Acsl4, Pabir1, Retsat, Mif, Cyp1a1, Psma4,
Fmo5, Ubl3, Slc38a3, Tfrc, Trappc6a, Acadl, Sec23b, Srm, Hikeshi, Cyp2e1, Cstb, Cct2, Gstt3, Cyp51, Rps17, Cnn3, Fbxo21, Hprt1, Ak3, Esd, Creg1, Gamt, Irak1, Uqcrh, Med21,
Acox1, Bet1, Akr1a1, Psmc2, Rpl23, Gch1, Yrdc, Cidea, Lrp11, Pnpla2, Stbd1, Tsku, Pfkfb1, Haao, Lactb2, Ndufv2, Hspa8, Apoa2, Tmem150a, Fkbp11, Aig1, Cox5a, Mcee, Hmox1, Prdx1,
Psma1, Fabp1, Cd14, Yars1, Akr7a3, Rps10, Enpp2, Acaa2, Sult1e1, Smad5, Pdia4, Vdac2, Mrpl14, Serp1, Psmd12, Micos10, Gsr, Inmt, Eif4a1, Ndufb11, Reep6, Ran, Psmb3, Herpud1, Hsd3b7,
Orm1, Glyatl2, Cox7b, Acads, Cyp3a23-3a1, Selenbp1, Hpn, Tmem126a, Ephx2, Mrps30, Nqo1, Rnf139, Tst, Ndufa5, Rbbp7, Ebpl, Gdf15, Bkgd, Gsta2, Psmb4, Clic2, Fads2, Mtx2, Txn1, Pgrmc1,
Mtarc1, Eci3, Ugdh, Srsf5, Mrps18b, Wdr83os, Tpsb2, Slc22a1, Psmb7, Dnaja2, Ehhadh, Ftcd, Grhpr, Immt, Nit2, Cyp2c6, Emc3, Kmt2b, Suclg1, Rexo2, Ppcs, Vnn1, Psmc4, Gclm, Nudt7,
Ciapin1, Alas1, Hsd17b2, Aadat, Slc10a1, Eif2s1, Ephx1, Atp5po, Vps29, Pnpt1, Decr1, Cyb5a, Nipsnap1, Bri3, Crat, Ppm1a, Psmb2, Ethe1, Ugt2b15, Clpp, Nme2, Psma5, C1qbp, Cyp3a9, Acy1,
Slc3a2, Hacl1, Hspb8, Apoo, Rpl10, Aldh3a2, Mrpl16, Marchf6, Kti12, Sod2, Ppif, Rpl39, Pcbp1, Tbca, Abhd14b, Higd2a, Sar1b, Cd36, Psme4, Lrp1, Fkbp1a, Degs1, Tmt1a, Lamtor2, Azgp1,
Rab5if, Atp5f1c, Cltc, Ndufa10l1, Pex11a, Fth1, Msmo1, Hmgcr, Cbr4, Gstm1, Gsta3, Bola1, Clu, Hmga2, Usp14, Lrpprc, Gclc, Selenof, Acadvl, Mcrip2, Dhdds, Baat, Nr0b2, Pxmp2, Tmem134, Ptpn21,
UGT1A6, Timm10, Stat2, Atp5mf, Fmc1, Ppp4r3a, Atp5pb, Sephs2, Chpt1, Slc25a20, Gemin6, Slc22a18, Tmem205, Hspe1, Tmem223, Acaa1b, Adtrp, Cpt2, Rpsa, Ndufs2, Rab11a, Hsd17b12, Grpel1, Fbp1, Pold4,
Mtss1, Kmo, Timm10b, Pbld1, Tmem53, Uox, Mocs1, Cavin3, Pef1, Bckdhb, Comtd1, Psmd5, Mat1a, Serpina10, Nme1, Prelid1, Psmd2, Ndufa3, RGD1564906

Down-regulated or lower (305):
Abcb11, Abcb6, Abcc6, Abhd2, Abhd8, Abi1, Acly, Acp2, Acta2, Adipor2, Adora3, Aif1, Akap17a, Alad, Alas2, Alb, Ang, Ankrd13c, Apcs, Apoa1, Apoa5, Apoc1, Apoe, Arap1, Arhgef19,
Arl6ip5, Asgr1, Atf3, Atp1b1, Atp5mc2, Atp5mc3, Atp6ap2, Avpr1a, Bmal1, Btg2, C13h1orf115, C1qa, C1qb, C1qc, C1s, C2, C3, C4bpa, C4bpb, C9, Ca3, Carhsp1, Ccdc80, Ccl6, Cd302,
Cd74, Cdc42, Cdc50a, Cdh17, Cdo1, Cfi, Chka, Cisd1, Clec4f, Clpx, Col4a1, Comt, Cops2, Cops9, Cp, Cpb2, Cpn1, Crem, Crym, Csrp1, Cth, Ctsf, Ctsl, Cxcl12, Cxxc5,
Cyp2a2, Cyp2c11, Cyp2c22, Cyp2f4, Cyp3a18, Cyp7a1, Dab2ip, Dcxr, Depp1, Dgat2, Diaph1, Dio1, Dlc1, Dmgdh, Dnase1l3, Dpyd, Dpys, Dus1l, Eef1b2, Egfr, Ei24, Eif5, Enpp1, Erp29, F10,
F5, Fabp7, Fasn, Fbxo9, Fbxw5, Fcna, Fetub, Flna, G6pc1, Gabarap, Gadd45gip1, Gars1, Gbe1, Gck, Gckr, Gdi2, Ghdc, Gjb1, Gk, Glod5, Glul, Gmfg, Gnmt, H1f0, Hal,
Hao2, Helz2, Hmgn1, Hnrnpm, Hp, HSD3B, Hspa5, Htra1, Ibsp, Ier2, Inhbe, Insig2, Ip6k1, Irf2bpl, Isca2, Itih3, Itih4, Jchain, Jtb, Jun, Kcna2, Kctd6, Khk, Klf6, Pnp,
Kynu, Lcat, Ldha, Ldhal1, Lgalsl, Lipc, Lman1, LOC120101643, LOC685548, Ltbp4, Lypla2, Macroh2a1, Man1a1, Map2k5, Mgat4b, Mgmt, Mmp2, Mpc1, Mpst, Mrfap1, Mrps5, Msrb1, Mtarc2, Nap1l4, Naxd,
Nfe2l2, Nlgn2, Notch2, Npc2, Npm1, Nr1h4, Nrep, Nsdhl, Nt5e, Nudt4, Oaf, Osbpl9, Osgin1, Pah, Papss2, Parp16, Pck1, Pdia3, Pdia5, Pdk4, Pemt, Perp, Pgap6, Pgk1, Pgrmc2,
Phlda3, Pigr, Pitpnb, Pkdcc, Pklr, Plg, Plpp3, Pmvk, Pnrc1, Pc, Pon1, Pon2, Popdc2, Ppa1, Ppdpf, Ppp1r3c, Prph, Psma6, Psme1, Pts, Pttg1ip, Puf60, Rab17, Rab38, Rarres2,
Rbp1, Rcbtb2, Rcl1, Rdh7, RGD1561181, RGD1565889, Rida, Rnase4, Rnf19a, Rnf8, Rpl32, Rpl35a, Rps11, Rps19, Rps3a, Rps6, Rrbp1, RT1-Da, Scp2, Secisbp2l, Selenop, Serpina3c, Serpina3m, Serpina3n, Serpind1,
Serping1, Serpini2, Sf3b2, Shfl, Shmt2, Sigmar1, Skap2, Slc16a1, Slc19a2, Slc22a7, Slc25a25, Slc34a2, Slc39a8, Smpd1, Snrpel1, Son, Sparc, Spp2, Srd5a1, St3gal6, Stac3, Stat3, Stmn1, Sult1a1, SULT1C1,
Sumo3, Swi5, Tacr1, Tagln2, Tcp1, Tln2, Tmed7, Tmed9, Tmem176a, Tmem50a, Tprg1l, Tpt1, Tram1, Tsc22d1, Ttc13, Ttn, Txndc15, Txnip, Tyrobp, Upb1, Urod, Vmp1, Vtn, Wbp1l, Wfdc2,
Xpo7, Yipf1, Zfand6, Zfp36l1, Znrf1
